Aldh1a2 KO mouse GSE43578 sample 317
Mus musculus, Enrichr library Gene Perturbations from GEO

Study: GSE43578
Set type: genes differentially expressed after knockdown, knockout, mutation or overexpression of the named gene
Resource: http://www.ncbi.nlm.nih.gov/geo/

Up-regulated or higher (355):
Aldh6a1, Hhip, Snord116, Mgarp, Cd63, Cox6b2, Ets2, Prelid2, Mir100hg, Esm1, Srr, Zfpm1, Ift25, Gadd45g, Ankrd12, Sptb, Mfsd2b, Crebrf, Itgb5, Kif21b, Erv3, Zfp677, Mroh1, Irx4, Pkhd1l1,
Atp1b2, Tgfbi, Sorcs3, Vldlr, Hesx1, Hmox1, Abcc9, Mir15a, Mir218-1, Ptp4a3, Zcwpw1, Vill, Ppp1r14a, Prl8a2, Mir181a-2, Gmpr, Bnip3, Abcg1, 1700001L05Rik, Aldh1a3, Galk1, Gata1, Ppp1r3c, Gm266, Snai2,
Nhlh1, Dll4, Cd59a, Atraid, Rps23rg1, Zim1, Trim10, Crnde, Rbm48, Slc40a1, Bmp4, Prrx2, Hif3a, H19, Ero1a, Pxmp4, Alas2, Chac1, Klf1, Col26a1, Gm3892, Mrpl23, S100a1, Gm11810, Slc7a3,
Ier3, Kdm7a, Tmem184a, Ypel3, Cpox, Ca9, Eno2, Stfa1, Arrdc3, Epor, Plk2, Sparcl1, Stc1, Tgfbr3, Pck2, Islr, Abhd18, Slc2a12, Fbxl21, Foxo3, Nrbp2, Reck, Sesn2, Pfkp, Adra2b,
Cldn13, Mir18, Prl2c3, Sema4g, Hk1, Usp11, Tuba4a, Hk2, Cpm, Tinagl1, Kcnn4, Slc6a15, Upp1, Ppox, Neurog1, Parm1, Rras, 4930578G10Rik, Mir181b-1, Pls1, Bhlhe40, Esrrg, Uty, Meox1, Actc1,
Mir19a, Akr1b10, Treml2, Coxfa4l2, B130024G19Rik, Kcne3, Rhd, 5430411C19Rik, Pycr1, Cdc42ep3, Cav1, Sox18, Ogdhl, Pygl, Mir363, Kcnq5, Fam78a, Acp5, Six1, Adm, Gypc, Hbb-b1, Ddit4, Hebp1, Ca12,
Ankrd22, Plod2, P4ha1, Aldoc, Ppil6, Acp6, Mt1, Slc25a37, Gstm1, Esyt1, Cped1, Pfkl, Eif2s3y, Blvrb, Cyb5r1, Cpne5, Mir200b, Pdk2, Mapk13, Smtnl2, Ccdc68, Adss1, Apoe, Sostdc1, Stag3,
Ermap, Klhl24, Capn1, Dgka, Cwc22, Ppbp, Pde4b, Rhbdd1, Slc2a3, Gm13375, Atf3, Rps19, Asns, Frem2, Gm3893, Irx5, Ak8, Ndrg2, Lrmda, Bhlhe41, Cox4i2, Adgrl4, Anxa2, Ankrd37, Acta2,
Kel, Armh4, Arhgap29, Stc2, Neurod4, Lcorl, Aldh1l2, 6030468B19Rik, Hbb-bh2, Plekha2, A2m, Slc37a4, Renbp, Uckl1, Mir181b-2, Slc38a5, Mab21l1, Pltp, Gstz1, Gypa, Enpp5, Fam114a1, Rhag, Hbb-bt, Mir92-1,
Vegfa, Gstm2, Hsd3b6, Creb3l1, Hexa, Slc38a3, Ciart, 1810010H24Rik, Cyb5r2, Tmod1, Perp, Gpt2, Copz2, Kbtbd11, Mgst3, Htra1, Ccng2, Rora, Trib3, P4ha2, Cd59b, Elf1, Hexb, Mir142, Stab1,
Wdr86, Mir382, Itga9, P2rx4, Plin2, Bmp2k, Plet1, Slc7a11, Slc44a2, Rbm12b2, Rad9b, Des, Pdk1, Cdkn1a, Fbxl20, Rab25, Rapgef5, Gpc3, Tmc4, Nrn1, Cdk19, Rcn3, Pfkfb3, Kdelr3, Ccl3,
Dact1, Aldh1a2, Ell2, Fst, Slc6a9, Steap2, Dkk1, Neurod1, Khnyn, Chchd10, Zfp9, Malat1, Gm5617, Egln1, Aga, Tgm2, Epb42, Asb17, Gm21953, Dlx2, Lhfpl7, Glipr2, Akr1e1, Cacna1h, Egln3,
Gm2a, Spta1, Fgf11, Plod1, Postn, Pim1, Cited4, Tmem255a, Nxph4, Ccdc141, Fgf10, Plau, Fggy, Mir675, Eda2r, Msh5, Nfatc4, Sat2, Acat1, 4632404H12Rik, Hmbs, Ndrg1, Csf2rb2, Edem2, Aldoart1,
Pgm2, Cpeb4, Pdgfc, Hspb7, Tmem45a, Ucp2, Tbx5, Eif4ebp1, Kcnj2, Krt19, Ubash3b, Depp1, Nmrk1, Slc16a10, Bicral, Acadsb, Edil3, Fnip1, Ezh1, Inhca, Chst1, Mettl27, Rab3il1, Prl7a1, Gstk1,
Dnm1, Pdcd4, Eef2k, Pf4, Ddit3

Down-regulated or lower (245):
2210408I21Rik, 3010003L21Rik, A630089N07Rik, Aacs, Abcb1b, Acp3, Acsl4, Ada, AI504432, Akirin1, Alpl, Angpt1, Ap1s3, Apba2, Aph1b, Apobec3, Arrdc4, Arsb, Arxes1, Arxes2, Astn1, Atf7ip2, Atg5, BC068157, Bex1,
Bex4, Bop1, Borcs7, Bud31, C130023O10Rik, Ca3, Cacng7, Cadm3, Ccdc25, Ccdc43, Ccl19, Ccne1, Ccne2, Cdh20, Cdkl3, Cetn2, Cfap36, Chrdl1, Cisd1, CK137956, Clstn2, Cntn6, Cntnap2, Commd6, Crmp1,
Csn3, Cst3, Cyp51, Cytl1, Cyyr1, Dapl1, Dcun1d5, Ddx21, Dhcr24, Dhcr7, Dpysl4, Dtwd2, Dtx3l, Elovl2, Entrep1, Epha3, EU599041, Exosc9, Fabp7, Fasn, Fdft1, Foxg1, Fut9, Gabra3, Gabrb3,
Gabrg2, Gatm, Gja5, Glo1, Glt1d1, Gm10484, Gng3, Gpr75, H1f2, H1f3, H2ac4, H2ac6, H2bc8, H3c15, H3c4, H4c11, H4c4, Hdhd3, Hgh1, Hmgcr, Hmgcs1, Hpdl, Hsd17b7, Id4, Idi1,
Ier3ip1, Ifit2, Iglon5, Ina, Ino80c, Insig1, Irs4, Jakmip2, Kbtbd8, Kcng1, Lacc1, Lce1i, Ldlr, Lhx2, Lig4, Lipg, Lipo1, LOC102634490, LOC637260, Lonrf2, Lpl, Lrrn4, Lrrc4, Lss, Ltv1,
Ly96, Lyrm7, Lyset, Map1a, Mapk11, Mapk8ip2, Mcf2, Megf9, Mettl1, Mfsd2a, Mgat4a, Mid1, Mgat2, Mospd1, Mphosph10, Mphosph6, Mpped1, Mrpl22, Mrs2, Msmo1, Mtcl3, Mtfp1, Muc1, Ndp, Nes,
Neto2, Nkrf, Nol10, Nom1, Nova1, Nr1h5, Nr2e1, Nsdhl, Pak3, Pcdh19, Pcsk1n, Pdss1, Peg12, Pik3r3, Pinx1, Pkia, Pla2g4c, Pla2g7, Plxnc1, Pmm2, Ppp2r2c, Ptprz1, Pus7l, Qprt, Rab31,
Radx, Raet1b, Raet1e, Rex2, Rnf144b, Rnf225, Rnu1b6, Rny1, Rpap3, Rprm, Rps13, Rragb, Rrs1, Rtn4ip1, Rwdd2b, Satb2, Scd1, Scg3, Sec14l2, Sema6a, Setd1b, Sh3bgrl2, Shc3, Shox2, Slain1,
Slc35f1, Slc44a5, Slfn8, Snora44, Snora73a, Snora73b, Snord118, Snord15a, Snord3a, Snord53, Snord73b, Sox1, Sp140, Spata13, Spmap1, Sqle, Stat4, Stmn2, Syt11, Taf9b, Tal2, Them6, Tmed5, Tmem267, TMEM28,
Tmod2, Trh, Trmt6, Trmt61a, Tsen15, Ttc1, Ttpa, Ttpal, Tubb4a, Uchl1, Usp44, Utp18, Vat1l, Vaultrc5, Vipr2, Xist, Zfp365, Zfp607a, Zfp961, Zfp979
